Gene list: GSE225735 2 V 4 ALDOSTERONE HUMAN
Species: Homo sapiens
Database: Enrichr library RummaGEO DrugPerturbations 2025
Study: GSE225735
Set type: genes differentially expressed after treatment with a drug or compound
Resource: https://rummageo.com/

Up-regulated or higher (10):
- TPRG1L (tumor protein p63 regulated 1 like)
- SPACA5 (sperm acrosome associated 5)
- LARP6 (La ribonucleoprotein 6, translational regulator)
- AZU1 (azurocidin 1)
- SATB2 (SATB homeobox 2)
- PTGDR (prostaglandin D2 receptor)
- SLC60A2 (solute carrier family 60 member 2)
- FNBP1 (formin binding protein 1)
- NXN (nucleoredoxin)
- CEP164 (centrosomal protein 164)

Down-regulated or lower (8):
FARP1 TPD52L1 FAM131C CCDC184 NPAS2 CCDC178 CLEC3A PTGFRN
